Organism: Mus musculus
Source: Enrichr library RNAseq Automatic GEO Signatures Mouse
Set type: genes differentially expressed between conditions of a GEO RNA-seq study

Up-regulated or higher (250):
Abce1, Abracl, Acaa1a, Acat1, Acot7, Adh5, Ahcy, Apex1, Arhgdib, Atp5me, Atp5mf, Atp5pb, Atp5pf, Atp5po, Aurkaip1, B3gat3, Bacc1, BC035044, Bzw2, Cacybp, Calm3, Canx, Capg, Ccdc69, Ccdc91,
Cct3, Cct5, Cct8, Cdc37, Cep19, Cfdp1, Chchd1, Chmp2a, Chordc1, Cib1, Cmtm7, Cnpy2, Cotl1, Cox6b1, Cox6c, Cox6c2, Cox7a2, Cox7b, Coxfa4, Creld1, Crls1, Ctdsp2-ps, Ctnnbl1, Cuta, Cyba,
Dars2, Dcps, Dctpp1, Ddx18, Dap3, Dpp3, Dpy30, Dynll1, Ebna1bp2, Eci1, Edf1, Eif1ax, Eif4a-ps4, Eif4e, Elob, Elof1, Eno1, Epsti1, Erdr1x, Ergic3, Fh1, Fis1, Fkbp3, Fkbp4, Fsaf1,
Gale, Gemin6, Gm10053, Gm10288, Gm10327, Gm15387, Gm15542, Gm15544, Gm21596, Gm37108, GM42742, Gm5558, Gm7363, Gm7488, Gm9761, Gnb1, Gnb2, Grcc10, Grhpr, Gstt1, H2-M2, H2az1, H2bc11, H2bc15, H2bc22,
H2bc3, H2bc8, Hat1, Higd1a, Hmox2, Hnrnpc, Hspa8, Hspbp1, Iah1, Idi1-ps1, Ift38, Igkv3-9, Impdh2, Ints11, Lamtor4, Lipo3, Lsm3, Ly6a, Lzic, Mbd3, Med11, Med21, Micos10, Micos13, Mkks,
Mpnd, Mrpl12, Mrpl39, Mrpl4, Mrpl42, Mrps14, Mrps16, Mrps21, Mrps33, Ms4a4c, mt-Nd3, Mvp, Myl12a, Myl6, Naa38, Naxe, Ndufa11, Ndufa12, Ndufa13, Ndufa2, Ndufa5, Ndufa9, Ndufb3, Ndufb8, Ndufs4,
Ndufs5, Ndufs8, Nfu1, Ngdn, Nherf1, Nme1, Nme2, Nop10, Nphp4, Npm1, Cnp, Nprl2, Nt5c, Ost4, Ostc, Park7, Parp1, Parvg, Pdcl3, Pdlim2, Pdzd11, Pebp1, Pfdn6, Phb1, Pnkp,
Poll, Pomp, Ppdpf, Ppia, Ppie, Ppih, Ppp1ca, Ppp1r11, Prdx1, Prelid1, Prpsap2, Psma1, Psma2, Psma5, Psmb10, Psmb3, Psmb4, Psmb5, Psmb6, Pycr3, Qdpr, Ranbp1, Rbm12b1, Rfc4, Rgs10,
Rhof, Rmnd1, Rnase6, Rpl22, Rsph1, Rwdd1, Sarnp, Sdhb, Sec13, Sem1, Septin6, Serbp1, Smim11, Snrpb, Snrpd3, Snu13, Srp14, Srsf7, Ssna1, St13, Stip1, STRA13, Sucla2, Swi5, Tagln2,
Tbca, Tbcb, Tcp1, Thbd, Thoc7, Ticam1, Timm13, Tmem258, Tomm22, Tomm5, Tomm7, Trp73, Tsen54, Twf2, Txnl1, Ufsp2, Uqcr10, Uqcr11, Vwa5a, Washc3, Wrap73, Xpo1, Yif1a, Znhit1, Znhit6

Down-regulated or lower (250):
0610030E20Rik, 1700109H08Rik, Abhd18, AC109138.1, AC182748.2, Acer3, Acp3, Aff3, Ago2, Aloxe3, Amn1, Ankrd16, Anxa11, Appl2, Arhgap32, Arhgef12, Arl5b, Armcx5, Ash1l, Asphd1, Atf2, Atf7, Atxn7, Bace1, BC026585,
Begain, Bmal2, Braf, Calcoco1, Carf, Carns1, Catsperg1, Cbx5, Cd34, Cd46, Cdip1, Ces2b, Cfap61, Cfap91, Cfap96, Clcn3, Cmah, Col4a4, Cpa6, Crebbp, Csnk1g1, Ctla4, Ctns, Cubn, Cyp2t4,
Cyp4x1, D430019H16Rik, Ddi2, Dgke, Hrh2, Dnah17, Dnhd1, Dpp10, Elk4, F10, Far2, Fbrsl1, Fbxl18, Fbxl20, Fbxo11, Fgd4, Fgf2, Fgl2, Fndc3a, Fnip1, Frs2, Fyco1, Gabpb2, Gan, Gemin4,
GM10040, Gm11231, Gm11960, Gm13722, Gm14308, Gm17131, Gm21092, Gm21244, GM21897, Gm28362, Gm29609, Gm37102, Gm37515, Gm42715, Gm42718, Gm42785, Gm42857, Gm42927, Gm43960, Gm44578, Gm44715, Gm5697, Gm6480, Gm7061, Gm8428,
Gm9938, Grm5, Gse1, Gvin-ps3, Hddc3, Hecw2, Hexd, Hmg20b, Hmgb1-ps8, Hs3st2, Hsd3b2, Ica1l, Iffo1, Igfn1, Igkv4-70, Il20rb, Insr, Irak2, Irf2bp2, Itga1, Itgam, Jund, Katnal1, Kcnh7, Kif21b,
Klf11, Klrg2, Lmbr1l, Lpl, Luc7l2, Maff, Map1lc3b, Map3k19, Mapk1ip1, Mcoln1, Mecp2, Mgat5, Mical2, Miga1, Mindy2, Mlxip, Mmp12, Mob1b, Morc4, Mss51, Mtx3, Myo1b, Ndor1, Ndst2, Neo1,
Nfasc, Nfat5, Noct, Numbl, Or14q1-ps1, P2ry14, Pcgf3, Pcyt1b, Pde8b, Phc3, Phka2, Phykpl, Pigm, Pik3cg, Plb1, Pnpla7, Polr3gl, Pot1b, Ppm1h, Ppp4r1l-ps, Prnp, Prom1, Proser1, Prr7, Psg16,
Pstk, Ptbp2, Rab30, Rbak, Rbbp6, Rbm33, Rbm4b, Rdh13, Pan2, Rdh9, Rictor, Rnf169, RP23-385G14.1, Rsrp1, Sbsn, Selenop, Sema3e, Serinc5, Sertad2, Sesn1, Sik2, Slc16a4, Slc38a9, Slc60a1, Slc6a6,
Slfn9, Snx30, Spopl, Stac2, Tcte2, Tet3, Tgif1, Tincr, Tmem170b, Tmem191, Tmem245, Tmem72, Tmem8b, Tnfaip3, Tnrc6b, Tor1aip2, Tram2, Treml6, Trip11, Trp53inp2, Ubn2, Ubr2, Ubxn7, Usp53, Uvssa,
Vmn1r-ps128, Vmn1r58, Wasl, Wdr91, Wipf2, Xrcc3, Ypel1, Zbed6, Zbtb20, Zbtb37, Zbtb44, Zeb2, Zfp1, Zfp101, Zfp112, Zfp280c, Zfp367, Zfp369, Zfp398, Zfp488, Zfp703, Zfp811, Zfp871, Zfyve28, Zkscan1

Gene set: Serine Hydroxymethyltransferase-2 Shmt2 Initiates GSE139523 1
Study: GSE139523
